Organism: Homo sapiens
Source: Harmonizome dataset LINCS L1000 CMAP Signatures of Differentially Expressed Genes for Small Molecules
Set type: small molecule perturbation
Association: gene-small molecule associations by differential expression of gene following small molecule perturbation
Measurement: gene expression by L1000 assay

Increased expression (50):
CPE, FCGBP, FGFR3, XIST, VWF, CA2, PCSK1, SLC27A6, VSIG4, ID4, PKIA, KLK10, CD14, GLUL, MLLT11, TMT1A, ATP11B, HMOX1, ID1, MMP9, CX3CR1, ALDH5A1, ANGPT2, MAN1A1, SPARCL1,
PERP, AUTS2, CCNE2, COL15A1, CRISP3, CLEC5A, MAP3K5, PLVAP, THBD, MPZL2, RCBTB2, ISOC1, A2M, SCGB2A2, HOMER3, MAP7, CHI3L1, INSM1, KCNJ2, PEG3, SEL1L3, DLK1, CD163, RAPGEF5, RGS5

Decreased expression (41):
- 1060P11.3
- ANXA5 (annexin A5)
- AOPEP (aminopeptidase O (putative))
- ARPP19 (cAMP regulated phosphoprotein 19)
- ATP6V0E1 (ATPase H+ transporting V0 subunit e1)
- BST2 (bone marrow stromal cell antigen 2)
- CCL20 (C-C motif chemokine ligand 20)
- CCND1 (cyclin D1)
- CD151 (CD151 molecule (Raph blood group))
- CDC42 (cell division cycle 42)
- CDKN1B (cyclin dependent kinase inhibitor 1B)
- DDX3Y (DEAD-box helicase 3 Y-linked)
- EIF1AY (eukaryotic translation initiation factor 1A Y-linked)
- FOLR1 (folate receptor alpha)
- FOSB (FosB proto-oncogene, AP-1 transcription factor subunit)
- FOSL1 (FOS like 1, AP-1 transcription factor subunit)
- GADD45B (growth arrest and DNA damage inducible beta)
- HOXB7 (homeobox B7)
- IFI6 (interferon alpha inducible protein 6)
- KDELR2 (KDEL endoplasmic reticulum protein retention receptor 2)
- KDM5D (lysine demethylase 5D)
- L1CAM (L1 cell adhesion molecule)
- LGALS3BP (galectin 3 binding protein)
- NME4 (NME/NM23 nucleoside diphosphate kinase 4)
- NPY1R (neuropeptide Y receptor Y1)
- PAN2 (poly(A) specific ribonuclease subunit PAN2)
- PDIA5 (protein disulfide isomerase family A member 5)
- PFKP (phosphofructokinase, platelet)
- PIK3R1 (phosphoinositide-3-kinase regulatory subunit 1)
- PLAC8 (placenta associated 8)
- RPS4Y1 (ribosomal protein S4 Y-linked 1)
- SLC7A1 (solute carrier family 7 member 1)
- SMAD7 (SMAD family member 7)
- TGM2 (transglutaminase 2)
- TMED3 (transmembrane p24 trafficking protein 3)
- TNFRSF10B (TNF receptor superfamily member 10b)
- TNIP1 (TNFAIP3 interacting protein 1)
- UGCG (UDP-glucose ceramide glucosyltransferase)
- VOPP1 (VOPP1 WW domain binding protein)
- YTHDF2 (YTH N6-methyladenosine RNA binding protein F2)
- ZBTB18 (zinc finger and BTB domain containing 18)

Gene set: BRD-K06623064_-666_HA1E_6.0_h_10.0_um
